Organism: Homo sapiens
Source: Harmonizome dataset LINCS L1000 CMAP CRISPR Knockout Consensus Signatures
Set type: gene perturbation
Association: gene-gene associations by differential expression of gene A following perturbation of gene B
Measurement: gene expression by L1000 assay

Increased expression (249):
RPS4Y1, FASN, COPS7A, ENC1, NMU, PLK1, NRGN, TPSAB1, FGFR3, FBXO11, DCXR, SERPINF1, CD320, PIMREG, IGFBP1, FOXM1, MAD2L1, EPHX1, KDM5D, PSPH, RPA3, ZBTB18, SPC25, PSRC1, KRAS,
REG3A, GLUL, EPHA4, LGR5, TPI1, YEATS4, RAD21, ELN, CDCA3, KLHDC3, ZDHHC4, AGR2, GRK2, EIF1AY, GFAP, HP, TSPAN4, S100A2, ADORA2B, BTBD2, SCAMP4, RAD51AP1, RNASE1, LPCAT1, DDAH1,
RXYLT1, MXRA7, FST, CERK, ADISSP, SDHAF3, TLN1, OIP5, RACGAP1, MMP3, CD302, MAZ, SHB, GTSE1, TARDBP, TMEM158, REG1A, CEBPA, PLPPR1, TMEM106C, WASF1, TGFB1, ITGAE, USP13, BCAT2,
KIF20A, TIMM22, CST3, GCAT, ASRGL1, CNOT3, MRPL12, PRKAR2B, ACSL4, NPM3, TBCD, NRSN2, ASGR2, OLFM1, NDP, DLGAP5, SNX7, CASP2, CRLF1, CUX2, CIT, P3H2, SDC2, BMP4, POLD2,
RAMP1, LSM2, OGFOD3, TYROBP, BIRC5, CACNA2D2, CLEC10A, NUSAP1, CLEC2B, DBF4, HMGB2, GSTM3, AQP9, PTMS, SLC3A1, CHKB, PEX5, FAM234B, TBC1D16, TKTL1, MLF2, CDC42BPB, ITPKA, HADHA, SLC7A5,
DGKZ, FCER1G, THAP12, IRX5, CCNB2, TNNT1, YBX3, SLC25A14, AHSG, TK1, PGC, SUMO3, CA9, RPS5, TOR4A, CAMK1, LCN2, ENG, FANCG, NFIC, TRMT5, TFAM, MAOA, POLR2L, DEFA5,
BSG, FAM149A, EPS8, ACTL6A, ARID1A, HMGN2, PENK, APOB, REG1B, TRIM13, ENO2, VTCN1, CFP, AKR1B1, COMP, STC1, NRXN2, EIF4E, APOA2, AGAP1, LRRC17, DCAF16, NAGA, ACAT2, PRKAR1A,
DACH1, LSM5, RNF19B, FBXO5, H2AZ2, GGCT, ZNF787, MT3, NSD2, CKM, EXOSC4, DCK, NR2F1, SLC47A1, TGFBI, MYBPC2, GNLY, LRP3, HAUS6, MRPL2, SHMT2, ARHGAP11A, HYOU1, PLEKHJ1, DDX3Y,
TACC3, MTRR, TMEM14B, VEGFA, COXFA4, BCHE, AURKA, ERBB4, TPM4, PDZD8, ISOC1, ITGA2B, SERPIND1, STRN4, ILF2, LMNB2, MAGOHB, LOC283683, STK39, FLOT1, HMGN4, PCP4, SLC17A7, PRKAR1B, CLCA1,
MYO5C, SLC25A11, CENPM, TTC38, SLC2A4RG, COQ2, SLC25A1, HMGB1, INSIG1, DPY19L1, CENPBD2P, HDAC2, PPT1, KIF23, ATXN10, SKI, AMDHD2, FCER1A, EFHD2, SLC25A10, CD7, DAZAP1, ASGR1, MEF2C

Decreased expression (249):
IFI27, CXCL10, SERPINB5, DNAJA3, ATF3, IKBKE, MX1, KRT7, FXYD3, CXCL13, ISG20, IFI44L, POU2AF1, ATP6V1D, CDKN1A, TUBB2A, KRT17, HERPUD1, CXCL12, CA2, OPTN, LXN, IFIT1, SLPI, IFIT3,
XIC, FABP4, OAS1, S100P, GCH1, ADM, SFRP1, FABP5, KLF6, TRIM29, MAF, KRT14, LY75, CHGB, FN1, TNFSF10, CRYAB, RARRES1, TRIM22, IFI6, LAMC2, TLE4, ABAT, TPD52L1, FEZ1,
COBL, ELF1, LGALS3BP, TAP1, MX2, SP110, GNAS, GATM, CYB5R2, DNAJB9, OXTR, RELB, HSPA1A, EGR3, OAS3, PIEZO2, SCGB2A2, SERPINB9, RSAD2, MCL1, H2AC6, HTATIP2, FMO1, ABCA8, MT2A,
CEACAM5, HSPB1, IFIH1, IRS2, GBP2, TAF1D, MME, RRAGD, NAB1, MIR22HG, CD200, MTUS1, ADAMTS1, PRRG1, ISG15, DUSP5, KRT6B, MT1H, SLC18A1, LTF, FOXO1, HBB, DSP, TUBB2B, KRT23,
S100A7, AOPEP, THBS2, CCNA2, CNOT4, MVP, L1CAM, LAMA3, ABLIM1, TNFRSF10B, CLIC5, ALCAM, CXCL11, CCN2, KRT15, MFAP5, HERC6, AIM2, CYP27B1, CLTB, DST, PTGIS, TEX10, TPP1, NEBL,
C3, KYNU, KLK10, PSAP, AHNAK2, GPR137B, MAGEA3, AKAP12, MAP1LC3B, KLF4, CRABP1, WEE1, DAXX, YIPF6, ADGRG6, RCAN1, SP100, HMOX1, ZNF281, EGR1, XBP1, SAT1, MARCKS, IGF1R, GALNT12,
JAM3, ARAP2, WIPI1, SIK1, PARP12, AKR1B10, RAB29, TNFAIP2, BAMBI, SOX9, TFF1, BST2, RRAGC, S100A14, SELL, ZMAT3, TNFAIP3, FGFR1, SGCE, NLRP2, STOM, ANXA1, DMD, MT1G, RPS27L,
CD40, NEDD9, C1S, GAS1, CMAHP, ANXA3, RND3, LCP1, ACKR3, IL32, GM2A, BBOX1, FDX1, MAGEA1, NEAT1, ADGRE5, LYPD3, FSTL1, TMEM140, HOPX, EPB41L3, ELF5, DCN, HSPH1, OAS2,
TRIM14, MT1X, LMCD1, JUNB, CLK4, TIPARP, CD59, IL15, BTG2, HMGCS2, SRPX, DSG3, BIRC3, ZBED2, FGF1, LAMB3, TMEM59, RIGI, BEX4, SASH1, MPHOSPH8, ANXA2P2, SLC31A2, HBP1, MAL,
ASPA, SLC2A10, ADAM10, DMTF1, RTP4, STAT1, IRF1, CD53, PELI1, SLC22A5, PLA2G2D, FOSB, ERP44, ABHD4, RTCA, PFKP, GRAMD2B, MT1HL1, SCEL, GULP1, HBD, LAMP3, HSPB8, PPP1R15A

Gene set: GPR183
G protein-coupled receptor 183. This gene was identified by the up-regulation of its expression upon Epstein-Barr virus infection of primary B lymphocytes. This gene is predicted to encode a G protein-coupled receptor that is most closely related to the thrombin receptor. Expression of this gene was detected in B-lymphocyte cell lines and lymphoid tissues but not in T-lymphocyte cell lines or peripheral blood T lymphocytes. The function of this gene is unknown. [provided by RefSeq, Jul 2008] (NCBI Entrez Gene Database, 1880)
Link: https://ncbi.nlm.nih.gov/gene/1880
